# NSC 87877

Organism: Homo sapiens
Source: Enrichr library Proteomics Drug Atlas 2023
Set type: proteins whose abundance changes after treatment with a compound
Resource: https://www.nature.com/articles/s41587-022-01539-0

Up-regulated or higher (146):
DDX46, CCDC91, SPATA2, SUPT3H, HNRNPA1, PRSS8, KMT2E, SUGCT, NAA80, FIZ1, CNST, METTL22, RNF145, FAM241B, TMTC2, KLHL23, CDC42SE2, STARD7, BAG1, RCHY1, BICRAL, RUBCN, RNF6, ZNF250, HPSE,
ZNF776, TRIB3, FCSK, FUNDC2, BET1L, NPTXR, CDKN3, CCDC138, TSR3, ZFAND3, ZBTB3, RMND5B, MZT2A, LRP5, HOXA10, ETAA1, PET117, MARK2, ADPRHL1, NSRP1, ZFP36L2, TYSND1, FGGY, IFT70B, DYNC2LI1,
ORC5, PROSER2, ZNF341, SDCCAG8, ZNF624, SLC26A2, TGFBR1, SET, FSD1L, CCNQ, RNPEPL1, UBE2J1, LRRC8B, FLYWCH1, ATG4D, CBX7, ZNF799, ZNF57, COBL, SMIM19, PTPN3, DMWD, LRIG3, FKBP2, ERCC1,
MATR3, SLC3A2, ZNF551, LMX1B, NPRL2, TRIM8, PIP, EGR1, PHF19, NAA20, NOP16, SPATA33, EVL, OTULINL, POP7, LYST, FLNA, SMOX, MBOAT2, ALG6, MVB12B, RPP21, TNXB, ARHGAP22, TAF9B,
ODC1, MPHOSPH9, EEF1A1, CNTRL, PRMT6, ACTR3B, RUSC2, B4GALT5, TTC17, BMPR1A, MALSU1, SYCP1, DRC4, NACC2, SP100, SLC6A8, SLX4IP, SUMO2, REV1, JAG2, ZNF526, UTP14C, ANO8, MED12L, ANKRD39,
DDN, KMT5A, RPUSD1, CLASP1, KIAA0753, NOLC1, CREG1, VAMP4, PINX1, E2F2, IGFBP2, SERPINC1, VAMP3, CENPO, STX17, PDE3B, SLC9A1, ZNF267, MAZ, DTX2, PJA1

Down-regulated or lower (145):
AASDH ACTN3 AKAP6 AKT1S1 ANGPTL4 ANP32A APOE ASAP3 ATF3 ATP8B1 ATP9B B3GNT3 BLOC1S5 BSDC1 BTBD3 CCDC102A CCDC158 CCDC9B CCN2 CD99 CDPF1 CERK CHKB CNNM1 CRIM1
CSNK1G2 CSNK1G3 DBI DKK1 DNAH6 DSE EMC10 ENTPD2 ERC2 ESYT2 F2 FADS3 FAM3A FEZ2 FTL FUNDC1 FURIN FYRD1 GCH1 GDF15 GPX1 GPX4 HGFAC HIPK2 HIVEP2
HS3ST1 HSCB HSPA1L ILRUN IQCB1 ITGB2 KCNAB2 KDM4D KMT2B LAMTOR2 LARP6 LENG1 LTBP1 LTBP4 MCFD2 MED10 MSANTD3 MST1R MTERF1 MXRA7 MYADM MYORG NAA38 NIPA1 NPEPL1
NPHP1 NPNT NR1D2 OGG1 ORMDL1 OTUB2 OTX1 PARP12 PARP3 PCSK9 PICK1 PIK3CD PLEKHA8 PLSCR3 POC1B POLR3K PPP1R15B PSMD4 PTMA PTMS PUM1 QPCTL RAB30 RABAC1 RALGAPA1
ROBO3 RWDD1 S100A3 SELENOF SELENOH SELENOK SEMA3C SLC19A2 SLC25A14 SLC35C1 SLC49A4 SLC67A1 SNCA SON STYK1 SYNE3 TANGO2 TC2N TEN1 TFPI THSD4 TMEM208 TMEM98 TNFRSF12A TNS1
TPM3 TPM4 TROAP TRPT1 TTLL4 UQCRH USP31 VASN VAV1 VTN YIPF4 ZC3HAV1 ZFP90 ZNF264 ZNF316 ZNF428 ZNF557 ZNF711 ZSCAN25 ZSWIM1
